LJP006 MCF7 24H-GDC-0941-1.11
Homo sapiens, Enrichr library LINCS L1000 Chem Pert

Set type: genes differentially expressed after treatment with a drug or compound
Resource: https://clue.io/

Up-regulated or higher (61):
POLR1D GPNMB ZNF277 TIMP3 PAN2 TSPAN7 SULF1 EIF4B RNASET2 DDIT4 PNRC1 WDR45 GRN RFX5 MAP2K5 ENPP1 PIK3IP1 NEFM NEFL IGF1R KLHL24 SPATA20 ANK3 RALGDS SAT1
ERBB2 CAMK2N1 SERPINA3 TFF1 KIZ DNAJC12 CAMLG SNHG32 HBP1 CCNG2 MAST4 ERBB3 GATA3 LETMD1 SCAMP1 NOP53 FOXO4 MXI1 AGR2 CLEC2B GBP2 MZF1 ATP9A SELENOP MAFB
CCN1 EFNA1 ST6GALNAC2 MAP7 FBN2 ESR1 HSD17B11 NUPR1 NBR1 TXNIP ADM

Down-regulated or lower (43):
ACOT7, ENO1, EREG, EBP, NETO2, TSPAN8, LAMP3, PYCR1, GINS1, MYBL2, CDC42, TSPYL5, FABP5, IMPA2, MCM5, ENC1, SRM, FEN1, GINS2, ODC1, LPL, MELK, EIF5A, STRA13, CDC6,
TUBA4A, TUBB6, PUF60, PRPF4, CD58, LAPTM4B, FADS1, TFRC, FABP7, LMNB1, E2F2, RAD54B, PAICS, USP7, TAGLN2, RRM2, BRCA1, MCM10
